Organism: Homo sapiens
Source: Enrichr library LINCS L1000 Chem Pert
Set type: genes differentially expressed after treatment with a drug or compound
Resource: https://clue.io/

Up-regulated or higher (37):
IFNW1, ENSA, PPP2R5D, LMO4, BMAL1, COPZ1, PNP, DTNA, APOE, MIA2, DTX2, GNL3L, CAPG, DCAF7, CEP68, ENDOU, ELOVL6, HAVCR1, LDB3, PPP6R1, ADK, ITGB5, IL16, ADH5, CGGBP1,
IER3IP1, HNRNPA3, DKFZP434A062, LHCGR, ATP6V0E1, XK, CFLAR, GYG2, CEP164, CTTN, ID4, CLU

Down-regulated or lower (41):
AAK1, ACOX1, ACTB, AGFG1, AMD1, ARHGAP35, ARRB2, ASPHD1, ATP6V1D, ATXN7L1, BLK, BRCA2, CCNC, CD44, CEP135, CES3, CYP2D6, DAXX, DEGS1, DHRS7B, DNTTIP2, DUSP3, EIF4B, FLAD1, GORASP2,
GRN, HAUS7, HCG4, IKBKE, JMJD6, KIF14, KIFBP, MYL9, NALF2, NET1, PIP4K2B, PPIC, STAT5B, TIMELESS, TM9SF3, ZC2HC1C

Set: CPC007 MCF7 24H-BRD-K22546959-10.0
